Organism: Homo sapiens
Source: DSigDB
Evidence: expression signature from Connectivity Map microarrays

Down in HL60 cells (3):
- HIRA (histone cell cycle regulator)
- BAX (BCL2 associated X, apoptosis regulator)
- H1-2 (H1.2 linker histone, cluster member)

Up in HL60 cells (2):
APP, NOLC1

Down in PC3 cells (5):
ATM, PIP5K1A, PPP3R1, SPATS2L, TBL1X

Up in PC3 cells (19):
BUB1, CALM1, CLIC4, COPA, DDX3X, DHX9, GNA13, LMAN1, LMNB1, MCL1, MET, NPM3, PRIM2, RAD23B, RNF6, RRN3, RRN3P1, RRN3P2, SCAMP1

Compound: bumetanide
